Gene set: MGS1032 Murine C2C12 myotube 36h diff E1A dedifferentiation induction YH47 mutant v control GSE28457
Species: Mus musculus
Database: Enrichr library SysMyo Muscle Gene Sets
Study: GSE28457
Set type: genes differentially expressed in disease samples or models against controls
Resource: http://sys-myo.rhcloud.com/

Down-regulated or lower (232):
S1pr3 Trp63 Pgam2 Pnma8b Serpinb1a Stac3 Myog Adam19 Sorcs2 Gprc5c Id1 Hspb8 G0s2 Myf6 Nuak1 Aamdc Thbs2 C1qtnf3 F2 Alox5 Fndc5 Sgcg Traf3ip3 2900026A02Rik Cdc25b
Slc2a6 Pdlim2 2310043L19Rik Cyfip2 Pkig Serpinb7 Myod1 Xbp1 Fbxl2 Ctsc Plpp7 Phlda1 Ldb3 Scx Slc4a3 Tns1 Ctrb1 Col1a1 Tppp3 Pacsin1 Ephb6 Dusp6 Syt12 Wnt10a Gfod1
Afap1l1 Fst E2f2 Prkar1a Angptl2 Tslp Erbb3 Fam167a Myoz2 AI464131 Serinc2 RP23-449F12.8 Mrgprf Padi4 Mid1ip1 Iffo1 Tead4 Bcl6 St3gal1 Csdc2 Gpt2 Rnf217 Tlcd3b Etv5 Rin1
Thbd Rrad Pmepa1 Actg2 Cavin4 Zfp438 Wfs1 Asb11 Dtx4 Tceal7 Ptgis Cap2 Thbs1 Smim5 Wipi1 Hspb2 Chrnd Tmem182 Tas1r1 Ttll5 Ubtd1 Tubb2a Six1 Snta1 Mybph
Plat Acsl6 Fgfbp1 Fsd2 Fyn Kcnj12 Mmp15 Bcl2l1 Hpcal1 Col6a3 Nmrk2 Capn3 Shb Flna Chst13 Sstr2 Synpo2l Pdgfb Dhrs7c Serpinb9b Crym Cxcr4 Nab2 Marchf11 Nid1
Styxl2 Tspan9 Bex1 Rabgef1 Baiap2l1 Grhl3 Irf2bpl Arl6ip5 Pacsin2 Anxa6 Tspan14 Lrrc39 Rhobtb2 Tgfb3 Traf4 Prkag3 Mamdc2 Tsc22d3 Btbd17 Crct1 Ablim3 Ankrd10 Mcpt8 Il12a Chrne
Mylk4 Vasp Tmem119 Cav3 Mgam Frmpd1 Tubb6 Tspan32 Lsp1 Mef2d St3gal5 Rftn2 Cdc42ep3 Ly6a Itgb1bp2 Metrnl Ccdc162 Hdac4 Dusp18 Srgn Pdgfd Cdc42ep2 Dcn Nr1d1 Fam110a
Hes6 Rab40b Dgkd Camk2a Slc6a6 Spry2 Lamb3 Hspb3 Bhlhe40 Dbp Gramd1b Vamp5 Ttc9 Dlgap4 Klf5 Tnfrsf23 Cacng6 Myl9 Arpp21 Ptgs1 Hrc Jph2 Spry1 Abhd1 Tgif1
Gamt Pdgfa Tmem38a Stbd1 Siah2 Ccdc134 Tuba4a Dusp10 Gm13398 Pacsin3 Tmem38b Cacng1 Tbx15 Pdlim4 Apobec2 Irx3 Olfm1 Mymx Csrp3 Tmem86a Fam107a Lrp4 Glrx Col8a1 Rdh5
Gprc5b Tac4 2310022B05Rik Rasa3 Abhd17c 4930447F24Rik Alpk2
